# bleomycin DB00290 mouse GSE25640 sample 3121

Organism: Mus musculus
Source: Enrichr library Drug Perturbations from GEO
Set type: genes differentially expressed after treatment with a drug or compound
Resource: http://www.ncbi.nlm.nih.gov/geo/

Up-regulated or higher (398):
2610524H06Rik 3110080E11Rik 4732423E21Rik 5830400J07Rik 9530086O07Rik Abca1 Ackr1 Ackr3 Acp5 Adam12 Adamts12 Adamts2 Adamts4 Adgre1 AF251705 AI256396 AI607873 Aif1 Akr1b8 Ankrd34b Ankrd37 Anln Apold1 Areg Arg1
Arhgap11a Aspn Atf3 Atp6v0d2 Atp8b1 Aurkb B3gnt3 Basp1 Batf3 Bcl3 Bdkrb1 Bhlhe22 Birc5 Brinp1 Bst1 C1qa C1qb C1qc C1qtnf3 C1qtnf6 C2 C3ar1 Cacnb3 Ccdc80 Ccl12
Ccl17 Ccl2 Ccl3 Ccl6 Ccl7 Ccl8 Ccl9 Ccn4 Ccna2 Ccnb1 Ccnb2 Ccne2 Ccng1 Ccr1 Ccr5 Cd109 Cd177 Cd200r1 Cd200r4 Cd276 Cd300lb Cd300lf Cd5l Cd68 Cd84
Cd86 Cdc20 Cdc6 Cdca5 Cdca8 Cdk1 Cdkn1a Cdkn3 Cenpe Cenpi Cep55 Cers3 Cfp Ch25h Chil4 Chl1 Chodl Chrna7 Cilp Cip2a Ckap2 Cks1b Cks2 Clca1 Cldn4
Clec4a2 Clec4d Clec4n Clec5a Clec7a Clmp Clu Col15a1 Col18a1 Col1a1 Col1a2 Col3a1 Col5a1 Col5a2 Col5a3 Col7a1 Col8a1 Coxfa4l3 Cpxm1 Crabp2 Crlf1 Csf2rb2 Cthrc1 Ctps1 Ctsd
Ctsk Ctss Cxcl10 Cxcl13 Cxcl9 Cybb Cyp4f39 Cyp7b1 Cyth4 D17H6S56E-5 Dbn1 Ddias Depdc1a Diaph3 Dkk2 Dmp1 Dnm3os E2f7 Ecrg4 Ect2 Eda2r Egr2 Eln Enpp1 Ereg
Espl1 F630007L15Rik F7 Fam110d Fam167b Fbln7 Fbn1 Fcer1g Fcgr1 Fcgr2b Fcgr3 Fcrl2 Fkbp10 Fmod Fn1 Foxm1 Frem1 Frzb Fscn1 Fst Fstl1 Fxyd4 Fxyd6 Gadd45g Gas2l3
Gatm Gins2 Gjb3 Glipr2 Gpnmb Gpr160 Gpr176 Gpr34 Gpr35 Gpr65 Grem1 Gusb H19 H2ac23 Has2 Havcr2 Hcn1 Hmox1 Htr2b Igf1 Ighg1 Il1rn Il6 Ildr2 Iqgap3
Isg15 Itgam Itgax Itgb2 Itgb6 Itgbl1 Itm2a Jchain Jpt2 Kdelr3 Kif11 Kif20a Kif22 Klhdc8a Kng1 Kntc1 Lacc1 Lama1 Lcn2 Lgmn Lhfpl2 Lilrb4a Litaf LOC100504837 Lox
Loxl2 Lrg1 Lrp12 Ltbp2 Lum Ly86 Mad2l1 Mafb Mal Malt1 Marchf3 Marcksl1 Mark1 Mctp1 Mdk Megf10 Melk Mest Mfap5 Mgl2 Mki67 Mmp12 Mmp13 Mmp14 Mmp19
Mmp2 Mmp8 Mpeg1 Mrc1 Ms4a6c Ms4a6d Ms4a7 Msr1 Mt1 Mt2 Mybpc2 Myo5a Myo7a Ncapg Ncapg2 Ncf1 Ndc80 Ndnf Nek6 Nfil3 Nfkbie Nnat Myc Npl Nrcam
Nuf2 Oaf Olr1 Orm1 P2ry14 P2ry6 P4ha3 Pappa2 Pbk Pcdhb7 Pcdhb9 Pclaf Pdgfc Pdgfrl Penk Phex Phgr1 Pimreg Pira1 Pira2 Pirb Pkib Pla1a Pla2g7 Pld3
Plk1 Plk4 Pmepa1 Pole Prc1 Prg4 Prnd Procr Prrx2 Cap1 Psat1 Psrc1 Ptger3 Ptger4 Pgf Pth1r Racgap1 Rad51ap1 Rasl11a Rcan1 Retnla Rfc5 Rgs1 Rgs4 Rgs5
Rnd3 Rnf128 Rrm2 S100a14 S100a4 Saa3 Scarb1 Scn3b Serpina3g Serpina3n Serpine1 Serpine2 Sfn Sfrp1 Sfrp2 Sgo2a Sgpl1 Spp1 Shc4 Shcbp1 Shisa4 Sirpa Slamf9 Slc11a1 Slc15a3
Gda Slc26a4 Slc37a2 Slc39a2 Slc40a1 Slc7a8 Socs3 Sorcs2 Spc24 Spc25 Spdl1 Sprr1a Sprr2a1 Sprr2a2 Stil Sting1 Susd2 Tbxas1 Tfec Tfpi2 Tgfbi Tgm1 Thbs1 Thbs2 Thbs4
Timp1 Tk1 Tlr2 Tmem252 Tmem26 Tnc Tnfrsf12a Trem2 Ttk Tubb2b Tyrobp Ube2c Ube2t Uhrf1 Vwa1 Wfdc17 Wfdc21 Wnt5a Rad51 Zfp423 Zmynd15 Zranb3 Zwilch

Down-regulated or lower (201):
1810010H24Rik, 2900001G08Rik, 2900002J02Rik, 9130015G15Rik, Aass, Abca8a, Acaa1b, Acot1, Acoxl, Actc1, Actn2, Adgre4, Adipoq, Adrb3, Aldh3a1, Amph, Ankrd63, Aox3, Ar, Asgr1, Atp1a2, Atp6v1c2, Baiap3, Bambi, BB144871,
Bex2, Bex4, Bmp6, Bpifa1, Bpifb1, Ca3, Casq2, Ccl5, Cd79b, Cd8b1, Cdh16, Cdh26, Cdk5rap1, Ces1e, Ces1f, Ces2b, Cfap144, Cfd, Chad, Chchd10, Chia1, Chrdl1, Cidec, Ckmt2, Cldn10,
Clec1b, Col17a1, Colgalt2, Cox6a2, Cox7a1, Cox8b, Crispld2, Csrp3, Cst8, Cyp1a1, Cyp2a5, Cyp2b10, Cyp2d22, Cyp2e1, Cyp4b1, Cytl1, D130062J21Rik, Dpep1, Drc12, Ear1, Ednrb, Elapor1, Eno3, Hlf, Erln,
Esm1, Fabp1, Fam13a, Fam162b, Fgfbp1, Fibin, Fmo1, Fmo2, Fmo3, Fmo5, G0s2, Gm19439, Gnmt, Gpr155, Gria1, Gsta1, Gsta2, Gsta3, Gstm1, Gzma, Gzmb, Hamp, Hilpda, Hoxb5, Hpcal4,
Ifitm10, Ifitm6, Igfbp3, Igfbp6, Inmt, Itih4, Kcnj13, Klf15, Klra3, Klra8, Krt23, Krt79, Lcn11, Ldhb, Lims2, Lmod2, LOC74457, Lpar3, Lrat, Lrrn3, Lypd2, Mapt, Mb, Mdh1b, Ms4a4d,
Muc5b, Mybphl, Myh6, Myh7, Myl1, Myl4, Myl7, Mylk4, Myoz2, Ndrg2, Nkg7, Nppa, Nr1d1, Nrn1, Obp2a, Obscn, Omd, Pcdha2, Pcolce2, Pgam2, Phactr1, Pln, Pon1, Ppbp, Ppp1r14a,
Ppp1r14c, Prmt8, Ptgfr, Rac3, Retn, Rnf186, Rpl31-ps1, S100a8, S100a9, S1pr5, Scgb3a1, Scube2, Sec14l4, Selenbp1, Sell, Sgpp2, Slc16a11, Slc38a4, Slc38a5, Slc4a5, Slc5a12, Slc7a10, Sln, Smad6, Smpx,
Snhg11, Sox11, Srl, Stk33, Stmnd1, Sult1a1, Sult1d1, Sybu, Synm, Tcap, Tex11, Tff2, Tmcc2, Tmem132d, Tmt1a2, Tnnc1, Tnni3, Tnxb, Tppp, Tppp3, Treml4, Tril, Tstd1, Tubb1, Wfdc6a,
Zbtb16

Study: GSE25640
